# Chloroxylenol-1915 mg/kg in Corn Oil-Rat-Liver-5d

Organism: Rattus norvegicus
Source: Enrichr library DrugMatrix
Set type: genes differentially expressed in rat or human cells and tissues after a compound
Resource: https://ntp.niehs.nih.gov/drugmatrix/

Up-regulated or higher (307):
Abcc6, Acly, Acox2, Acsl1, Adamts1, Adh1c, Adh7, Adipor2, Aif1, Akr1d1, Amacr, Apoa2, Arap1, Arf5, Arhgap8, Asgr1, Aspg, Tat, Atf3, Atp1b1, Atp5pb, Azgp1, Baat, Babam2, Bsg,
Btg2, C13h1orf115, C18h18orf32, C1qa, C1qb, C1s, C2, C3, C4bpa, C4bpb, C9, Capg, Ccl6, Cd302, Cd36, Cd63, Cd74, Cdc50a, Cebpd, Cfi, Chac1, Clec4a3, Clec4f, Clu, Cmc1,
Cnp, Comt, Cops9, Cp, Cpb2, Cpq, Creld2, Csrp1, Ctla2a, Ctsh, Ctss, Cxcl1, Cyb5b, Cycs, Cyp1a2, Cyp2a2, Cyp2c22, Cyp2c6, Cyp7a1, Dcxr, Ddhd1, Depp1, Derl1, Dhtkd1, Dnajc3,
Dpyd, Dram2, Dusp2, Ebp, Ebpl, Eci3, Eef1b2, Egr1, Emc3, Erlin1, Fasn, Fcgr1a, Fcgr3a, Fcna, Fgb, Fgf9, Fkbp11, Fmo5, Fos, Fxyd2, G6pc1, Gadd45a, Gcgr, Gdf15, Gdi2,
Gmfg, Gngt2, Gnmt, Gnpnat1, Gpha2, Gpnmb, Grpel1, Gsap, Gtf2b, Hao2, Havcr1, Hck, Hebp1, Hikeshi, Hmox1, Hnrnpm, Hp, Hsd17b6, HSD3B, Hspa5, Hspa8, Hspb8, Hspe1, Ier2, Il1rap,
Insig2, Irf1, Isyna1, Itih3, Itih4, Jak3, Jun, Junb, Kcna2, Khk, Klf15, Klf6, Pnp, Kmo, Kynu, Lamp1, Lcat, Lcn2, Ldhal1, Ldlr, Lgals3, Litaf, LOC100910973, LOC690768, Lsr,
Lurap1l, Ly86, Mal2, Manf, Mbl1, Mgst1, Mrpl15, Mrpl18, Mrps23, Msmo1, Mtarc2, Mtch2, Myh9, Nae1, Nek6, Nherf1, Ninj1, Nit2, Nme2, Npc2, Npm1, Nqo1, Nr1h3, Nrbp2, Nsdhl,
Nubp1, Nupr1, Oaf, Orm1, Ostf1, P4hb, Pabir1, Pck1, Pcolce, Pcyt2, Pdia3, Pdia4, Pdia5, Pdk1, Pdk4, Pecr, Pgap6, Pgk1, Pgm1, Phb2, Plaat3, Plac8, Plg, Plpp5, Plrg1,
Pmvk, Pnrc1, Pon1, Ppp1r3c, Prkar2a, Prodh1, Prxl2b, Psma2, Psma5, Psma6, Psmb10, Psmb7, Psme1, Psme2, Rab11a, Rab17, Rab38, Rab5if, Raly, Rbis, Rcl1, RGD1565157, RGD1565889, Rida, Rnaset2,
Rnd2, Rnf139, Rpsa, Rrp7a, RT1-Da, RT1-DMb, Sc5d, Scp2, Sdf2l1, Sec11a, Sec11c, Sec22b, Selenbp1, Selenof, Selenop, Selenow, Serp1, Serpina10, Serpina3c, Serpina3n, Serping1, Sesn1, Sigmar1, Skap2, Skic8,
Slc16a1, Slc19a2, Slc25a10, Slc25a25, Slc27a2, Slc38a2, Slc7a12, Smim14, Sod2, Srd5a1, Srsf5, Ssna1, Ssr2, Ssr3, Stap2, Stat1, Stat3, Sub1, Sult1a1, SULT1C1, Sult1e1, Swi5, Tars1, Tbca, Tfrc,
Timm10, Timm8a1, Tm4sf4, Tmed2, Tmed7, Tmed9, Tmem176a, Tmem254, Tmem256, Tmem50a, Tmem97, Tnfrsf9, Tprg1l, Tram1, Trim5, Tsc22d1, Tsc22d3, Tspan12, Ttn, Txn1, Txnip, Tyrobp, Ube2b, Ube2l6, Unc93b1,
Ung, Upb1, Vps29, Vps51, Vtn, Zfp36, Zfp36l1

Down-regulated or lower (293):
Cyp3a23-3a1, Apoa1, Btf3, Cisd1, Aadac, Pyroxd2, Mrpl16, Rps19, Hmga2, Clpx, Hacl1, Gk, Scarb1, Gars1, Mrfap1, Ephx1, Naxd, Gabarap, Cyb5a, Dhrs1, Smpd1, Nr1h4, Anxa1, Srsf11, Sod1,
Gjb1, Ugt2b15, Acads, Prkd3, Rpl10a, Cxcl12, Pah, Acaa1b, Tgoln2, Tmed10, Immt, Pon2, Acaa2, Ubl3, Stac3, Map2k5, Ndufa3, Hsd17b2, Ghdc, Fahd2a, Gch1, Rab29, Dpp4, Pfkfb1, Rpl32,
Osgin1, Aox1, Sert1, Serpini2, Hadh, Tubb4b, Slc7a9, Nfib, Cdip1, Cpt1a, Sephs2, Xpo7, Eif3h, Hrg, Nit1, Acadvl, Mtarc1, Prdx2, Bkgd, Acsl3, Prodh2, Gclc, Cyp2c11, Glod5, Rpl29,
Cdh1, Slc25a30, Rps11, Slpi, LOC120101643, Mrps35, Fetub, Lipc, Acat1, F10, Cyp2e1, Alb, Spp2, Isca2, Lars1, Akr1c14, Dpys, Furin, Bach1, Ahcy, Atp5f1d, Sqor, Cavin3, Canx, Smad5,
Pklr, Popdc2, Wfdc2, Ehhadh, Sparc, Bckdhb, Gamt, Crot, Plbd2, As3mt, Aldh6a1, Sypl1, Tacr1, Ang, Reep6, Atp5f1c, Use1, Vkorc1, Ces1c, Gc, Ibsp, Tmem205, Fmo1, Prelid1, Son,
Mpc1, Marchf6, UGT1A6, Decr1, Abcb6, Pebp1, Ivd, Vegfa, Rps17, Prdx4, Alad, Katnbl1, Clk4, Mdh2, Cela1, Asic3, Otc, Tln2, C1qbp, Tent2, Acadm, Tmcc2, Rps3a, Hmgb2, Vamp4,
Fabp7, Col18a1, Tst, Hadhb, Abi1, Stt3b, Notch2, Slc6a13, Inhbe, Akr1a1, Pitpnb, Naxe, Amfr, Snx5, G3bp2, Nme3, Apoc1, Tsku, Mvd, Retsat, Nptxr, Sult2a1, Cpn1, Prlr, Mrps5,
Ca3, Bri3, Rpl12, Rnf128, Akr7a3, Ctsf, Nudt7, Gsta2, Dab2ip, Rpl6, Ndufs7, Bnip3l, Acsl4, Gbe1, Cyp17a1, Tcp1, Akt1, Pts, Pex13, Glyatl2, Rarres2, Fcgrt, Lhpp, Ppp4r3a, Cyp2f4,
Gnb1, Papss2, Fads2, Rps6, Atp5po, Ddc, Arhgef19, Ugdh, Macrod1, Apoa5, Serpina11, Gstt3, Crem, Prg2, Gclm, Prph, Acadl, Dapk1, Asgr2, Wbp2, Urod, Enpp2, F5, Rnase4, Nfe2l2,
Apoe, Crym, Faap24, Akap4, Nlgn2, Cmbl, Rpl10, Adora3, Shmt2, Fbxo9, Uqcrh, Stmn1, Mif, Pmpca, Csad, Serpind1, Mgmt, Serpina3m, Ctdsp1, Grhpr, Ethe1, Slc66a2, Prdx1, Gstm1, Gsta3, Stard10,
Aldh3a2, LOC100125365, Mapk6, Pemt, Wbp1l, Alcam, Glul, Cyp3a18, Rnf10, Dgat2, Cox7b, Rps8, Tubb5, Gspt1, Ubl4a, Mgat3, Lypla2, Ephx2, Napa, Rack1, Atp5mc1, Pxmp4, Stmp1, Pxmp2, RGD1561181,
Cpa1, Fabp1, Eef2, Nrep, Fth1, RGD1564906, S100a9, Tpt1, Etfb, Alas2, Slco2b1, Cdo1, Slc10a1, Avpr1a, Psmd2, Ptgr1, Cyp4f6
